Organism: Homo sapiens
Source: Harmonizome dataset LINCS L1000 CMAP Chemical Perturbation Consensus Signatures
Set type: small molecule perturbation
Association: gene-small molecule associations by differential expression of gene following small molecule perturbation
Measurement: gene expression by L1000 assay

Increased expression (235):
TUBB1, GSTO1, QDPR, STAMBP, STYXL1, HDAC2, PRCP, UBE2L6, MAD2L1BP, SORD, LTA4H, SECTM1, FRK, RRAS, CD160, CISD1, COX8A, DIDO1, NFE2L2, LGR5, WBP1L, GPN1, RPP30, CPLX2, UFSP2,
HOXC5, MAP6D1, CASP4, POLR2G, DYNLRB1, NECAP2, MNDA, ERLIN1, PSMB9, RTF2, SELENOW, MSRB2, RRP8, HBZ, BARX1, TAPBPL, IFT46, VWA5A, SNRNP25, TSC22D1, HINFP, GNPDA1, FIRRM, COPS6, HLA-DMB,
CDC6, SP110, PPIH, CDC16, VPS11, ADD3, CHRNB1, ZFP36L2, TMEM62, ARL3, KLRC3, MRPL11, RAMP1, ITM2C, COX7A2L, STYK1, ELOB, GALT, S100A13, TMEM186, TMEM134, ZNF280A, VAMP3, DLX2, SUPT4H1,
EZH2, SLC44A4, RAG1, LDB3, GDF5, ZNF552, DCTD, IFT56, TMEM144, POLR2L, CTSS, NRGN, MXI1, TZMP1, CCRL2, COMMD9, ARHGAP25, BCL2A1, ATP5MG, DPM3, DNAJC1, DHX57, PLAUR, PCCB, POLB,
SNX2, GALNT12, DDX27, RAE1, NUDT1, ECI2, DGUOK, RNF114, CDC123, MR1, DDO, DNAJC8, PPBP, FBXO40, CDK4, GRIA2, NEDD8, TFG, LZTFL1, CRELD1, MYF6, S100A3, NDUFB8, XPA, RHAG,
CD2, DTNB, POLR2C, PSMB10, CLN5, CNTN5, MECR, COCH, NENF, KAZALD1, DAP3, DNPH1, CLIC1, GCHFR, NDUFS3, ASH2L, RPS6KB2, AP3S2, PSMA7, CHEK1, IGSF6, BST1, PDLIM4, UTP25, CETN2,
HLA-DMA, NDUFB2, CARS2, COPZ1, CPA3, ENOX2, ARL2, HLA-DRB6, STX12, VAMP8, HEXA, GDI2, H2AC8, PGAP3, AARSD1, KLRD1, TSR2, ATP6V1F, CYBRD1, MRPL40, CCN6, LRRC14, KRT10, TGDS, CSF2,
APOBEC1, SRF, SGCA, ADCY2, XPNPEP1, GSAP, PIR, KIN, FKBP2, VCPIP1, CD83, NPM3, DPF2, CEBPD, PAAF1, RCC1L, ERGIC3, LPAR1, ITGAE, HDAC3, TBX21, ADCK2, NTAN1, CSTPP1, PRKACB,
MAPRE1, NDN, DDX50, SERF2, AMOT, LYZ, TNFSF13, OR7E24, CNP, NFX1, RAB20, THAP3, SLC11A2, VDAC3, STOML1, TFF1, FAF1, MZT2A, EYA1, DDOST, IFT52, HSD17B11, UBE2V1, NELFE, TMEM258,
NCR1, DDHD2, BTD, RRAGA, EXT2, MRPL44, AKAP5, IFNB1, FCGRT, FCER1G

Decreased expression (264):
PEPD, GOLPH3, NUP210, ZNF354A, KATNIP, TNFRSF8, ZNF160, USP32P2, FAF2, OPRPN, OXTR, CETN3, PANK3, CHSY1, ZNF611, USP22, FBXW2, TERF1, MYO9B, ATP8B1, BICD1, RGS17, POLR1B, SAP30L-AS1, ZNF721,
MAP4K1, HELZ, TARS1, CNOT6, PRR11, DAG1, SLC4A7, ARID5A, MTMR9, DCAF4, FKTN, GPR75, EIF4G2, ENTPD5, KPNA2, HNRNPA2B1, SS18, TANC2, DIP2A, UBQLN4, SH2B2, HAUS2, DMXL1, SOS1, HNRNPAB,
FBXW12, PRMT2IP, ATP2B2, MARCHF6, SOS2, SGPL1, PDZD2, DNMT3B, TSC1, ICE1, PCDHGC3, PCGF3, PTK2B, INSR, KHDRBS3, NPIPB3, PCNX1, ZNF443, SETD5, FOXN3, SUGP2, TAOK1, UBR5, RBM25, TRIM22,
PRL, MED13, PKD2, POLR2J4, AP5M1, FMR1, ALPK1, HNRNPH1, ADH1B, EOGT, SORBS1, ATP6V0A4, LSP1, CHRM3, CPNE3, SIN3B, TYMS, CCDC102B, DPYSL2, CPSF6, RBM41, MAML1, ABCA1, FAM193B, LYPLA1,
CAV2, REV3L, RHOBTB3, OXCT1, GTF2H3, GOLGA8A, ZNF44, CLIP2, PDPR, KIF21B, SERPINA5, HSPA9, CABIN1, STK10, NIPBL, RBM26, VASH2, ZDHHC17, HACD2, SRSF11, KIF16B, CDH18, ST8SIA5, CORO7, ARHGEF11,
ZMAT3, TYK2, AKAP6, ZBTB24, FERMT2, UPB1, CCDC198, RUNX3, TASOR, TDO2, SUPT16H, MAP3K9, CBL, ENTREP1, ZNF665, VAC14, IL20RA, KMT2B, SPINK2, ACAP1, APBB3, ITIH5, SERINC5, NSUN6, MAGI1,
BTBD18, TCF7, ADAM12, FNBP1, AGPAT5, CACNG4, PTCH1, KLHL3, CC2D1A, FUT1, STAG3, LAMA2, FBXO21, CHD9, MOCS1, PMPCA, GADD45A, ASXL1, ITSN2, C6, SKP1, RIMS2, MICAL1, RAB14, ZFR,
PTPN9, ARID4B, VPS13B, PADI3, PKD1P1, MECP2, EPB41L2, PODNL1, GTF2H2B, GLDC, CCZ1B, ZNF23, TMED10, SOX3, MED12, MAU2, HMGCS2, ASTN2, PDCL, CAMSAP2, RC3H2, ADAM19, MAPK8IP3, PPP2CA, RAD21,
ARID3A, SLC19A3, GOLGA2P5, PROSER1, EZR, DMD, DAAM1, IL17RA, RBCK1, CHD1, HS3ST3A1, TMX1, DELE1, INHBB, KIF14, DENR, MACF1, TNRC6B, BAZ2A, RASSF2, TRABD, BAHCC1, TRAK1, ADAMTS5, AFDN-DT,
LGR4, XRCC2, SEL1L, SUSD6, DCAF15, DDX11, CHM, POU5F1P3, TNFRSF10B, GAPVD1, POU2F1, TNFSF4, RALGAPA1, DBF4B, SYPL1, ZP2, OGG1, HMBOX1, CCDC47, NRCAM, GUSBP3, PCIF1, CLEC16A, ANKRA2, SF3B4,
RAD54L2, TRAPPC2, ARHGAP33, BRWD1, LTB4R, MAP4K5, DPYSL3, FAM13B, TRIM66, TCP10L, ALDH7A1, RNF31, DZIP1, NOTCH1

Gene list: BRD-K12853587
